Gene list: CPC009 VCAP 6H-cefotaxime-10.0
Species: Homo sapiens
Database: Enrichr library LINCS L1000 Chem Pert
Set type: genes differentially expressed after treatment with a drug or compound
Resource: https://clue.io/

Up-regulated or higher (26):
CYP2A7 TALDO1 SLC37A4 EMX1 SMARCA4 MAGEB2 ERG EHD3 TANC2 GNG5 TMEM267 CCDC81 BTBD3 TM9SF3 ACTB CDH2 XK SERPINA6 ASCL1 DNAI2 KCNS3 ADCY2 SATB1 ISOC1 ALDH18A1
CREM

Down-regulated or lower (9):
- CBFA2T2 (CBFA2/RUNX1 partner transcriptional co-repressor 2)
- EPS8L2 (EPS8 signaling adaptor L2)
- HCG4B (HLA complex group 4B)
- HMOX1 (heme oxygenase 1)
- ID3 (inhibitor of DNA binding 3)
- ITSN1 (intersectin 1)
- KATNA1 (katanin catalytic subunit A1)
- PSEN1 (presenilin 1)
- RERGL (RERG like)
